Set: Microglial Sensome Genes Down-Regulated In Old Vs Young Microglia PMID24162652
Species: Homo sapiens
Database: Enrichr library HDSigDB Human 2021
Study: PMID:24162652
Set type: gene signatures collected for Huntington's disease research
Resource: https://www.hdinhd.org/

Genes (34):
GPR183, TLR6, TYROBP, ADORA3, CD33, ECSCR, TREM2, FCGR2B, CYSLTR1, CD86, FCGR1BP, GPR34, FCRL1, TMEM37, ADGRE1, FCGR1A, CD53, GPR160, STING1, SLCO2B1, CXCL16, FCGR2A, SIGLEC6, FCGR2C, P2RY12,
TNFRSF17, FCRL2, CCR5, IFNGR1, SLC2A5, P2RY13, CMTM7, PTAFR, CD79B
